Pcgf6 (DataSet_11_281)
Mus musculus, KnockTF

Method: differential expression after knockdown or knockout of a transcription factor or cofactor; direction is not given

Most changed genes, in the source's order (200):
Slc25a31, Mup5, Ddx4, Fhl4, Xlr4b, Ctse, Crisp2, Tnp2, Spaca1, Ybx2, Spata21, Dnaaf1, Mb, Adam5, Prm1, Arhgef33, Slc35f2, Sdcbp2, Tcf23, 2610318N02Rik, Ldhc, Scarna17, 4930412C18Rik, Eomes, Dcstamp,
Cpne7, Ucp3, Slfnl1, Msx1, Tuba3b, Atp6v1c2, Lca5l, Fcgbpl1, Atp8a2, Foxc2, Terc, Egr3, Padi4, Armc3, Iqcf3, Wfikkn2, Ankef1, Ly6k, Rbm46, Prkd1, Cacna1e, Gm10548, 5830444B04Rik, Kbtbd13, Kif27,
6030407O03Rik, C1qtnf4, Tssk3, E130018N17Rik, Nat8l, Slc28a3, Sptssb, Gpr22, Spata4, Snord19, Scml2, S100g, Wnk3, Hspb7, Slc39a12, Coxfa4l3, Paqr6, P2rx6, Cyp26a1, Tmem117, Arc, Prelid2, Mchr1, Ren1, Gng10,
Omp, Lrrc69, Fkbp1b, Ryr1, Fam163a, Drc2, Pcdhgb1, Trp63, Xlr4c, 0610038B21Rik, Gsg1, Clic6, Xlr, Trim36, Asprv1, Lpar4, Tmt1a3, Oxct2b, Atp13a5, A630095N17Rik, Phyhipl, Il17d, E330017L17Rik, Tmprss4, Nt5c1b,
Rasl10a, Ndrg4, Samd12, Lrrc19, Cabp4, 2610028H24Rik, Ect2l, Ubash3a, Bcl11a, Mpl, Spz1, Prm2, Or2k2, Spo11, Asic3, Gpr143, AA414768, Efcab5, Gdpd3, Gm7457, Pcdhga1, Dnajb8, Fam184b, Tnn, Aqp5,
Hmgb4, Ush2a, Kcnmb1, Golga7b, Zfp957, Ugt1a7c, Akap6, Duox2, Cldnd2, Stox1, Rhox13, Plin1, Ltf, Xlr4a, C1ql1, Acvr1c, Ptgs2, Tceal5, Gm14393, Olfm4, Chst10, Scn4b, Rnf17, Ccl2, Hoxb7,
Prkg2, Tex38, Sycp2, Sorcs2, P4ha3, Mir103-2, Tekt5, Nanp, Gm14379, Tal2, Nudt10, Esrp1, 4833417C18Rik, Slc1a1, B130006D01Rik, Zfp677, B4galnt2, Scarna6, Runx2, Capn11, Tet1, Rgs7, Bambi-ps1, Sapcd1, Dnaaf19,
4933427E11Rik, Slc7a3, Baiap3, Poln, Akap3, Gm5544, Slc4a5, Rsph1, B3gnt6, Asns, E530011L22Rik, Bfsp1, 1700101I11Rik, Aff3, 4930512B01Rik, Pcdhb13, Syna, Slc5a11, Tubg2, Agbl2, Nudt11, Sstr3, Slc16a8, Adcy10, Actl10
